Set: Promoter-Proximal Ctcf Distal Enhancer-Dependent GSE94452 1
Species: Mus musculus
Database: Enrichr library RNAseq Automatic GEO Signatures Mouse
Study: GSE94452
Set type: genes differentially expressed between conditions of a GEO RNA-seq study

Up-regulated or higher (250):
Xkr8, Ppfia4, Ckmt1, Wnt6, Crip2, Larp1, Kndc1, Gramd2a, Wdr12, Gm29666, Nhsl3, Ctnnal1, Vangl1, Inf2, Nfu1, Zfp984, Rnf125, Acsbg3, Rangrf, Socs3, Lpar5, Nptx2, Pabpc1, Nid1, Pros1,
Mapt, Vwa7, H2-T7, F2rl1, Cox7b, Impa2, Setx, Shmt1, Icosl, Lamc2, Gm5525, Tet1, Urah, Fbxo17, C5ar2, Rtraf-ps, Spry4, Gm8276, Wsb2, Pmaip1, Triml1, Crybg2, Gja1, Abcb1b, Nubp2,
Gjb5, Lrrc34, Abcb5, Kifc3, Vstm5, Mybl2, Pim3, Hand1, Spata31d1b, Rhbdf2, Fcgr3, Kirrel2, 2610021A01Rik, Rps26, Hoxc13, Spry2, Rrp1b, Zfp57, Ube2l6, Nr4a1, Glp1r, Tmem40, Tbc1d13, Gjb3, Pierce1,
Kiss1, C77370, Bmp8b, Jam2, Btbd19, Gm17067, Zfp976, Rpl14, Kat6b, Apoe, Tcl1, Slc25a40, Agtrap, Gm10668, Sik1, Hmcn2, Bmp8a, Sod2, Pwp2, Zfp459, Il6ra, Slc52a3, Slc17a9, Gpr160, Tmc8,
Laptm5, Nlrp9c, Zfas1, Mapkapk3, Gtf2h1, Klk1, Lsg1, Trim25, Triml2, Zfp296, Adrb1, Rab11fip5, Ccdc62, Smad7, Ttf1, Gm6882, Zfp960, Tmem184b, Dgka, Sun1, Tesc, Etnk2, Cyp4f14, Matn1, Zfp97,
Sgk1, Gsdmd, Eif1a, Oas1g, Wscd2, Tdgf1-ps1, B4galnt3, Gm13147, Snu13, 1500009L16Rik, Tk1, Dnmt3l, Pgs1, AU018091, Zan, Pdgfa, Ly6g6e, Tgif1, Nptx1, Mrps18b, Agpat2, Rps26-ps1, Otop2, Dlgap3, Pla1a,
Spout1, Ubxn11, Dyrk3, Ass1, Rbbp5, Gnpnat1, Rrn3, Dnajb14, Nfatc2ip, Lgals3, Eif2b5, Xpnpep2, Orc1, Nr5a2, Pla2g10, Gm12941, Spag6l, Rbpj, Sh2d4b, Pcsk6, Nherf1, Smg1, Rapgef3, Inhbb, Eif4a2,
Hspbap1, Tmem79, Ak4, Rsl24d1, Mcts1, Zc3h12a, Fzd5, Cyp24a1, Mrps30, Apoc1, Chmp4c, Zbtb7a, Rab30, H2-Eb1, Fgf4, Shisal2b, Nme4, Klk10, Cdc5l, Emp1, Synb, Ppid, Sfn, Cripto, Tcte2,
Etv4, Dennd2c, Sapcd1, Paqr9, Miip, Klf9, Pltp, Tnfrsf25, Cmah, Fbxo15, Tfeb, Dusp4, Rpl23a, Anxa8, Ppip5k1, Zfp874a, Slc6a7, Atg14, Zfp7, Rell1, Mmrn2, Gm20541, Clec4a1, Zpr1, Gm10073,
Cd80, Chchd4, Tcam1, Ptrh1, Frrs1, Cep55, Rbm20, Ptk2b, Cobl, Tns1, Pycard, Rps16-ps2, Khdc3, Galk1, CAAA01093181.2, Galnt6, Zfp42, Bmp4, Lama5, Alg13, Tdpoz9-ps1, Oas1a, Icam1, Gm4535, Map3k6

Down-regulated or lower (250):
Akt3, Ptgr3, Paip1, Fam120b, Gstt3, Snx33, Micu1, Foxa1, Cyp26c1, Tex11, Prkar2b, Hmgn3, Meis2, Lmo4, Hoxb4, Hoxa9, BC048679, Pbx1, Metrn, Map7d1, Spag16, Rarb, Dact1, Cyp26b1, H3f3b,
Klc2, Ankrd17, Zfp282, Dhrs3, Lancl2, Ptch1, Rbm46, Fto, Ifit2, Abl1, 5730596B20Rik, Hoxb5, Mxd4, Hoxa5, Stox2, Ppp6r2, Panx2, Smarcc2, Pde7a, Syn2, Lrat, Arhgap24, Fam13a, Ccny, Gpr153,
Hdac9, Apbb1, Ccdc71, Ahi1, Stxbp4, Filip1, Mnx1, 2510009E07Rik, Slc35g2, Vezf1, Cyp4v3, Baz1b, Cc2d2a, Ift74, Cilk1, Sorcs2, Ttll7, Rasgrp3, Greb1l, Gm28308, Crat, AI661453, Oprl1, Gfra1, Sp8,
Gnb4, Eeig2, Fignl2, Cttnbp2nl, Fam199x, Hoxb6, St6gal1, Dzip3, Sox12, Tspyl4, Endov, Tspan3, Fbxl16, Macroh2a2, Selenop, Pik3r1, Megf10, Prkra, Pde5a, Shank2, Klhl23, Tcf3, Lhpp, Kif1a, Dusp9,
Cyp26a1, Popdc1, Dpp8, Dpysl2, Tut4, Rgma, Klhl29, Rbp1, Tmem135, Mmp15, Cand2, Epb41l3, Alpk1, Ttll11, Plcl2, Wt1, Map4k5, Gng10, Zfp251, Nxn, Vstm4, Hoxb2, Map2k5, Fzd8, Inava,
Nr2c1, Ift172, Slc25a21, Arhgap31, Cracd, Raet1e, Rai1, Herpud2, Tnfrsf19, Ift140, Clip1, Tesk1, Kif1b, Stra6, Tead3, Decr1, Nnt, Top2b, Gba2, Prkaca, Csnk1g3, Limd2, Vstm2b, Hoxa3, Aldh3a2,
Flywch1, Rcan2, Fyn, Gnb5, Fgf14, Tceal1, Slc43a2, Nrip1, Wdr6, Zfp523, Pax3, Armcx2, Hoxa7, Pbx2, Hoxb7, Pknox2, Edaradd, Tbc1d9b, Ebag9, Vav3, Rasl10b, Mrc2, Tmem260, Cap2, Cntnap1,
Obsl1, Ptprq, Gprasp1, Hoxb3, Mdk, Snph, H2bc27, Micu2, Raet1d, Shh, Sox4, Lipc, Gstt1, Dgkz, Cdon, Fthl17c, Sohlh2, Gm45062, Gadd45g, Accs, Zfp703, Rnls, Boc, Fbxw4, Poc1b,
Ctdsp2, Dctn2, Fmo5, Gpsm1, Zfp90, Krt20, Inpp5e, Xlr3b, Hoxc4, Maged1, Hoxc5, Smim14, Hoxa2, Ssbp3, Ccdc90b, Dnajb2, Hoxb9, Pld2, Mgst1, Rec8, Aif1l, Coasy, Gstm5, Ptpn20, Tafa5,
Hoxa4, Hmgcs2, Zfp287, Cuedc1, Zfp618, Tshz1, Btbd9, Pasd1, Hoxb8, Sall2, Hoxa1, Gsr, Ttc8, Rgs10, Armcx3, Zfp316, Atg10, Dact2, Tmem215, Tubb2a, Cep112, Ttc6, Arg1, H1f0, Hoxa6
